Organism: Homo sapiens
Source: Enrichr library LINCS L1000 Chem Pert
Set type: genes differentially expressed after treatment with a drug or compound
Resource: https://clue.io/

Up-regulated or higher (142):
- OR2W1 (olfactory receptor family 2 subfamily W member 1)
- PLEKHH3 (pleckstrin homology, MyTH4 and FERM domain containing H3)
- TCP11L1 (t-complex 11 like 1)
- CARMIL1 (capping protein regulator and myosin 1 linker 1)
- APOBEC3G (apolipoprotein B mRNA editing enzyme catalytic subunit 3G)
- DUSP5 (dual specificity phosphatase 5)
- ERLIN1 (ER lipid raft associated 1)
- CD81 (CD81 molecule)
- STX1A (syntaxin 1A)
- CEP68 (centrosomal protein 68)
- GGT5 (gamma-glutamyltransferase 5)
- ANXA2P1 (annexin A2 pseudogene 1)
- H3-3B (H3.3 histone B)
- UBE2C (ubiquitin conjugating enzyme E2 C)
- CACNG4 (calcium voltage-gated channel auxiliary subunit gamma 4)
- ALDH9A1 (aldehyde dehydrogenase 9 family member A1)
- LPCAT4 (lysophosphatidylcholine acyltransferase 4)
- GYS1 (glycogen synthase 1)
- CACNG5 (calcium voltage-gated channel auxiliary subunit gamma 5)
- ARID5B (AT-rich interaction domain 5B)
- DNAI2 (dynein axonemal intermediate chain 2)
- FAM131B (family with sequence similarity 131 member B)
- MIA2 (MIA SH3 domain ER export factor 2)
- EDEM3 (ER degradation enhancing alpha-mannosidase like protein 3)
- CDHR1 (cadherin related family member 1)
- HRC (histidine rich calcium binding protein)
- COX7C (cytochrome c oxidase subunit 7C)
- HAVCR1 (hepatitis A virus cellular receptor 1)
- AK2 (adenylate kinase 2)
- ENSA (endosulfine alpha)
- EDRF1 (erythroid differentiation regulatory factor 1)
- CAPRIN1 (cell cycle associated protein 1)
- ATN1 (atrophin 1)
- ALOX5AP (arachidonate 5-lipoxygenase activating protein)
- HNF4G (hepatocyte nuclear factor 4 gamma)
- AP2S1 (adaptor related protein complex 2 subunit sigma 1)
- HOMER2 (homer scaffold protein 2)
- CETN2 (centrin 2)
- AGO2 (argonaute RISC catalytic component 2)
- ITM2B (integral membrane protein 2B)
- CREB3L1 (cAMP responsive element binding protein 3 like 1)
- HLTF (helicase like transcription factor)
- INHBE (inhibin subunit beta E)
- CMKLR1 (chemerin chemokine-like receptor 1)
- ARHGAP28 (Rho GTPase activating protein 28)
- CFH (complement factor H)
- PTPRC (protein tyrosine phosphatase receptor type C)
- PPP1R12B (protein phosphatase 1 regulatory subunit 12B)
- DNTTIP2 (deoxynucleotidyltransferase terminal interacting protein 2)
- WASHC4 (WASH complex subunit 4)
- APOE (apolipoprotein E)
- ESR1 (estrogen receptor 1)
- TBC1D1 (TBC1 domain family member 1)
- GAA (alpha glucosidase)
- TSPAN3 (tetraspanin 3)
- AQP1 (aquaporin 1 (Colton blood group))
- AGL (amylo-alpha-1,6-glucosidase and 4-alpha-glucanotransferase)
- IL13RA1 (interleukin 13 receptor subunit alpha 1)
- OR2B2 (olfactory receptor family 2 subfamily B member 2)
- C1QA (complement C1q A chain)
- DPM2 (dolichyl-phosphate mannosyltransferase subunit 2, regulatory)
- OR7C1 (olfactory receptor family 7 subfamily C member 1)
- EPS8L1 (EPS8 signaling adaptor L1)
- IDUA (alpha-L-iduronidase)
- SLC75A1 (solute carrier family 75 member 1)
- DCAF6 (DDB1 and CUL4 associated factor 6)
- ADARB1 (adenosine deaminase RNA specific B1)
- KCNK5 (potassium two pore domain channel subfamily K member 5)
- DYRK2 (dual specificity tyrosine phosphorylation regulated kinase 2)
- DTL (denticleless E3 ubiquitin protein ligase adapter)
- SMC1A (structural maintenance of chromosomes 1A)
- ENPP1 (ectonucleotide pyrophosphatase/phosphodiesterase 1)
- PIH1D1 (PIH1 domain containing 1)
- HSP90B1 (heat shock protein 90 beta family member 1)
- APOA1 (apolipoprotein A1)
- CHMP1B (charged multivesicular body protein 1B)
- BTNL2 (butyrophilin like 2)
- CLU (clusterin)
- L1CAM (L1 cell adhesion molecule)
- DNAJC1 (DnaJ heat shock protein family (Hsp40) member C1)
- NMT1 (N-myristoyltransferase 1)
- EGFR (epidermal growth factor receptor)
- AAK1 (AP2 associated kinase 1)
- PPP1R26 (protein phosphatase 1 regulatory subunit 26)
- APMAP (adipocyte plasma membrane associated protein)
- EPHA3 (EPH receptor A3)
- PSMD9 (proteasome 26S subunit, non-ATPase 9)
- ATG9A (autophagy related 9A)
- TCF21 (transcription factor 21)
- DNASE1L1 (deoxyribonuclease 1 like 1)
- NOP14-AS1 (NOP14 antisense RNA 1)
- NRG1 (neuregulin 1)
- NTRK2 (neurotrophic receptor tyrosine kinase 2)
- HNRNPH3 (heterogeneous nuclear ribonucleoprotein H3)
- ATOH1 (atonal bHLH transcription factor 1)
- HEBP1 (heme binding protein 1)
- CLDN7 (claudin 7)
- CA14 (carbonic anhydrase 14)
- COPZ2 (coat protein complex I subunit zeta 2)
- ANKRA2 (ankyrin repeat family A member 2)
- GLUL (glutamate-ammonia ligase)
- CLN3 (CLN3 lysosomal/endosomal transmembrane protein, battenin)
- DNAH6 (dynein axonemal heavy chain 6)
- AKIRIN2-AS1
- DLEC1 (DLEC1 cilia and flagella associated protein)
- DAXX (death domain associated protein)
- JPT2 (Jupiter microtubule associated homolog 2)
- HLF (HLF transcription factor, PAR bZIP family member)
- PPP1R9A (protein phosphatase 1 regulatory subunit 9A)
- DDX28 (DEAD-box helicase 28)
- PKP3 (plakophilin 3)
- LAP3 (leucine aminopeptidase 3)
- ATF1 (activating transcription factor 1)
- HTR5A (5-hydroxytryptamine receptor 5A)
- CCND2 (cyclin D2)
- KIF18B (kinesin family member 18B)
- STUM (stum, mechanosensory transduction mediator homolog)
- CDC14B (cell division cycle 14B)
- C1QB (complement C1q B chain)
- LINC00472 (long independently transcribed non-coding RNA 472)
- BAHCC1 (BAH domain and coiled-coil containing 1)
- GAPDH (glyceraldehyde-3-phosphate dehydrogenase)
- CYP3A43 (cytochrome P450 family 3 subfamily A member 43)
- MYG1 (MYG1 exonuclease)
- ARID1A (AT-rich interaction domain 1A)
- HSPG2 (heparan sulfate proteoglycan 2)
- BCL10 (BCL10 immune signaling adaptor)
- EIF4B (eukaryotic translation initiation factor 4B)
- EP300 (EP300 lysine acetyltransferase)
- DKC1 (dyskerin pseudouridine synthase 1)
- REG1CP (regenerating family member 1 gamma, pseudogene)
- CNMD (chondromodulin)
- ADCYAP1 (adenylate cyclase activating polypeptide 1)
- CASKIN2 (CASK interacting protein 2)
- OGT (O-linked N-acetylglucosamine (GlcNAc) transferase)
- ESD (esterase D)
- BAZ2A (bromodomain adjacent to zinc finger domain 2A)
- DTNA (dystrobrevin alpha)
- MAP4K5 (mitogen-activated protein kinase kinase kinase kinase 5)
- ANKRD12 (ankyrin repeat domain 12)
- BCKDK (branched chain keto acid dehydrogenase kinase)
- PNOC (prepronociceptin)

Down-regulated or lower (130):
- KCNH4 (potassium voltage-gated channel subfamily H member 4)
- IPO13 (importin 13)
- CAPN2 (calpain 2)
- RPL39L (ribosomal protein L39 like)
- UBE3C (ubiquitin protein ligase E3C)
- EIF1 (eukaryotic translation initiation factor 1)
- HSPA1A (heat shock protein family A (Hsp70) member 1A)
- CPEB1 (cytoplasmic polyadenylation element binding protein 1)
- RRP8 (ribosomal RNA processing 8)
- KDSR (3-ketodihydrosphingosine reductase)
- CYP2A7 (cytochrome P450 family 2 subfamily A member 7)
- JADE2 (jade family PHD finger 2)
- HESX1 (HESX homeobox 1)
- SYPL1 (synaptophysin like 1)
- CCPG1 (cell cycle progression 1)
- REEP4 (receptor accessory protein 4)
- APOC4 (apolipoprotein C4)
- EFHD1 (EF-hand domain family member D1)
- BTF3P11 (basic transcription factor 3 pseudogene 11)
- CHKA (choline kinase alpha)
- LHFPL6 (LHFPL tetraspan subfamily member 6)
- CARHSP1 (calcium regulated heat stable protein 1)
- CTNNA1 (catenin alpha 1)
- CLPTM1 (CLPTM1 regulator of GABA type A receptor forward trafficking)
- ASGR2 (asialoglycoprotein receptor 2)
- ELF4 (E74 like ETS transcription factor 4)
- LINC00652 (long independently transcribed non-coding RNA 652)
- ARL6IP4 (ARF like GTPase 6 interacting protein 4)
- ABHD2 (abhydrolase domain containing 2, acylglycerol lipase)
- SKIC2 (SKI2 subunit of superkiller complex)
- OCM2 (oncomodulin 2)
- PAICS (phosphoribosylaminoimidazole carboxylase and phosphoribosylaminoimidazolesuccinocarboxamide synthase)
- ASRGL1 (asparaginase and isoaspartyl peptidase 1)
- ICAM3 (intercellular adhesion molecule 3)
- HAUS5 (HAUS augmin like complex subunit 5)
- CTAG2 (cancer/testis antigen 2)
- CDC5L (cell division cycle 5 like)
- CSNK1E (casein kinase 1 epsilon)
- PRR16 (proline rich 16)
- COASY (Coenzyme A synthase)
- FLNB (filamin B)
- BABAM1 (BRISC and BRCA1 A complex member 1)
- APBA1 (amyloid beta precursor protein binding family A member 1)
- MRPL19 (mitochondrial ribosomal protein L19)
- FOXA2 (forkhead box A2)
- TMEM242 (transmembrane protein 242)
- AGER (advanced glycosylation end-product specific receptor)
- GALR3 (galanin receptor 3)
- DGCR6L (DiGeorge syndrome critical region gene 6 like)
- NRG1 (neuregulin 1)
- ARNT (aryl hydrocarbon receptor nuclear translocator)
- GOLGB1 (golgin B1)
- APOOL (apolipoprotein O like)
- SMNDC1 (survival motor neuron domain containing 1)
- HCG4B (HLA complex group 4B)
- CAPRIN2 (caprin family member 2)
- DDX6 (DEAD-box helicase 6)
- F2R (coagulation factor II thrombin receptor)
- ATP6V0A2 (ATPase H+ transporting V0 subunit a2)
- DICER1 (dicer 1, ribonuclease III)
- TMEM255A (transmembrane protein 255A)
- RPA1 (replication protein A1)
- CD7 (CD7 molecule)
- EFNA4 (ephrin A4)
- DYNC1LI2 (dynein cytoplasmic 1 light intermediate chain 2)
- SNCA (synuclein alpha)
- NIBAN1 (niban apoptosis regulator 1)
- CADM1 (cell adhesion molecule 1)
- ARF1 (ARF GTPase 1)
- CTTN (cortactin)
- STXBP2 (syntaxin binding protein 2)
- ZMYM2 (zinc finger MYM-type containing 2)
- BZW1 (basic leucine zipper and W2 domains 1)
- COBLL1 (cordon-bleu WH2 repeat protein like 1)
- CORIN (corin, serine peptidase)
- RIGI (RNA sensor RIG-I)
- PPP2R5D (protein phosphatase 2 regulatory subunit B'delta)
- CCDC144A (coiled-coil domain containing 144A)
- CNTNAP1 (contactin associated protein 1)
- EHBP1 (EH domain binding protein 1)
- DTNA (dystrobrevin alpha)
- COG7 (component of oligomeric golgi complex 7)
- ARID5A (AT-rich interaction domain 5A)
- C11orf71 (chromosome 11 open reading frame 71)
- NPEPL1 (aminopeptidase like 1)
- NRAS (NRAS proto-oncogene, GTPase)
- PLS1 (plastin 1)
- HGFAC (HGF activator)
- NIPSNAP2 (nipsnap homolog 2)
- CYP1A1 (cytochrome P450 family 1 subfamily A member 1)
- ADK (adenosine kinase)
- BRCA1 (BRCA1 DNA repair associated)
- TJP1 (tight junction protein 1)
- LAT2 (linker for activation of T cells family member 2)
- GABRE (gamma-aminobutyric acid type A receptor subunit epsilon)
- SINHCAF (SIN3-HDAC complex associated factor)
- RLBP1 (retinaldehyde binding protein 1)
- KIAA0319L (KIAA0319 like)
- CA5B (carbonic anhydrase 5B)
- DNAJB1 (DnaJ heat shock protein family (Hsp40) member B1)
- BCAT1 (branched chain amino acid transaminase 1)
- C6 (complement C6)
- PCLAF (PCNA clamp associated factor)
- EFCAB14 (EF-hand calcium binding domain 14)
- PIK3C2B (phosphatidylinositol-4-phosphate 3-kinase catalytic subunit type 2 beta)
- GATA3 (GATA binding protein 3)
- PRKACA (protein kinase cAMP-activated catalytic subunit alpha)
- PKLR (pyruvate kinase L/R)
- CLK2 (CDC like kinase 2)
- LDAH (lipid droplet associated hydrolase)
- CDKN1A (cyclin dependent kinase inhibitor 1A)
- BAZ1B (bromodomain adjacent to zinc finger domain 1B)
- ECPAS (Ecm29 proteasome adaptor and scaffold)
- FCGR2C (Fc gamma receptor IIc (gene/pseudogene))
- WSB1 (WD repeat and SOCS box containing 1)
- RAB27A (RAB27A, member RAS oncogene family)
- BSPRY (B-box and SPRY domain containing)
- PARD3 (par-3 family cell polarity regulator)
- RREB1 (ras responsive element binding protein 1)
- B3GALT4 (beta-1,3-galactosyltransferase 4)
- MTERF3 (mitochondrial transcription termination factor 3)
- BRCA2 (BRCA2 DNA repair associated)
- ACOT7 (acyl-CoA thioesterase 7)
- ATP7A (ATPase copper transporting alpha)
- CD80 (CD80 molecule)
- CPE (carboxypeptidase E)
- GART (phosphoribosylglycinamide formyltransferase, phosphoribosylglycinamide synthetase, phosphoribosylaminoimidazole synthetase)
- FHL1 (four and a half LIM domains 1)
- DPP6 (dipeptidyl peptidase like 6)
- GH1 (growth hormone 1)

Gene set: CPC006 PL21 6H-cyt997-1.0
